Gene set: AA-47-MP58_0.1uM
Species: Homo sapiens
Database: Harmonizome dataset NIBR DRUG-seq U2OS MoA Box Gene Expression Profiles
Description: Dose=0.1uM, 1-Methylcyclopropyl 4-(((6-(4-(methylsulfonyl)piperazin-1-yl)pyridin-3-yl)oxy)methyl)piperidine-1-carboxylate targeting GPR119 (Novartis, 66905111)
Link: https://pubchem.ncbi.nlm.nih.gov/compound/66905111
Set type: drug perturbation
Association: gene-drug perturbation associations by differential expression of gene following drug perturbation
Measurement: gene expression by RNA-seq

Increased expression (8):
COX7C, RPL23, APRT, TUBA1B, NME1, HSP90AB1, DDTL, UFD1

Decreased expression (1):
- ACO2 (aconitase 2)
